Organism: Homo sapiens
Source: Enrichr library LINCS L1000 Chem Pert
Set type: genes differentially expressed after treatment with a drug or compound
Resource: https://clue.io/

Up-regulated or higher (60):
ADAMDEC1 AGAP1 AHSA1 APOE AQP3 ATF3 AUTS2 BAG3 CACYBP CALCA CEACAM1 CEACAM7 CHEK2 COBLL1 CXCL14 DDX3Y DNAJA1 DNAJB1 DNAJB2 DNAJC12 EIF1AY ENPP2 EPB41L3 GALNT3 HLA-DQA1
HMOX1 HSPA1A HSPA2 HSPA6 HSPD1 HSPE1 HSPH1 IER5 IGL IL1R2 JMJD6 LGALS4 LUM MAP7 MBP MMP12 MSRA NEFH NEFM NOTCH1 NR2F1 PCK1 PDE4DIP PRUNE2 PTGER4
PTP4A1 QDPR RGS2 S100A10 SFN SLC2A3 SPR SRGN TLR4 TMEM176B

Down-regulated or lower (44):
- AKR1C3 (aldo-keto reductase family 1 member C3)
- AMIGO2 (adhesion molecule with Ig like domain 2)
- CA12 (carbonic anhydrase 12)
- CA2 (carbonic anhydrase 2)
- CNN3 (calponin 3)
- CPE (carboxypeptidase E)
- CRIP2 (cysteine rich protein 2)
- DAPK1 (death associated protein kinase 1)
- DNAJA3 (DnaJ heat shock protein family (Hsp40) member A3)
- EIF5A (eukaryotic translation initiation factor 5A)
- EPS8 (EGFR pathway substrate 8, signaling adaptor)
- FADS1 (fatty acid desaturase 1)
- GATA2 (GATA binding protein 2)
- HES1 (hes family bHLH transcription factor 1)
- HLA-DQA1 (major histocompatibility complex, class II, DQ alpha 1)
- IER3 (immediate early response 3)
- LAPTM4B (lysosomal protein transmembrane 4 beta)
- LBH (LBH regulator of Wnt signaling pathway)
- LDLRAD4 (low density lipoprotein receptor class A domain containing 4)
- LSM5 (LSM5 homolog, U6 small nuclear RNA and mRNA degradation associated)
- LYN (LYN proto-oncogene, Src family tyrosine kinase)
- MACF1 (microtubule actin crosslinking factor 1)
- MAGED1 (MAGE family member D1)
- MDK (midkine)
- MFAP3L (microfibril associated protein 3 like)
- MGP (matrix Gla protein)
- NFKBIA (NFKB inhibitor alpha)
- NPTX2 (neuronal pentraxin 2)
- NQO1 (NAD(P)H quinone dehydrogenase 1)
- PDGFC (platelet derived growth factor C)
- PFN2 (profilin 2)
- RBP1 (retinol binding protein 1)
- RNASE2 (ribonuclease A family member 2)
- RNF128 (ring finger protein 128)
- RORA (RAR related orphan receptor A)
- SEC61G (SEC61 translocon subunit gamma)
- SUB1 (SUB1 regulator of transcription)
- SULF1 (sulfatase 1)
- THBS4 (thrombospondin 4)
- TIPARP (TCDD inducible poly(ADP-ribose) polymerase)
- UCHL1 (ubiquitin C-terminal hydrolase L1)
- VCAN (versican)
- VEGFA (vascular endothelial growth factor A)
- ZFPM2 (zinc finger protein, FOG family member 2)

Gene set: LJP006 HS578T 3H-radicicol-0.37
